Gene list: LJP005 MDAMB231 24H-mitoxantrone-10
Species: Homo sapiens
Database: Enrichr library LINCS L1000 Chem Pert
Set type: genes differentially expressed after treatment with a drug or compound
Resource: https://clue.io/

Up-regulated or higher (24):
- LOXL1 (lysyl oxidase like 1)
- TWIST1 (twist family bHLH transcription factor 1)
- GSTA1 (glutathione S-transferase alpha 1)
- AEBP1 (AE binding protein 1)
- TCF4 (transcription factor 4)
- SYNPO (synaptopodin)
- CILP (cartilage intermediate layer protein)
- SERPING1 (serpin family G member 1)
- SERPINF1 (serpin family F member 1)
- SFRP4 (secreted frizzled related protein 4)
- GHR (growth hormone receptor)
- IL1R2 (interleukin 1 receptor type 2)
- AQP1 (aquaporin 1 (Colton blood group))
- TERT (telomerase reverse transcriptase)
- VAV3 (vav guanine nucleotide exchange factor 3)
- WFDC1 (WAP four-disulfide core domain 1)
- ADH1B (alcohol dehydrogenase 1B (class I), beta polypeptide)
- FAS (Fas cell surface death receptor)
- CTSB (cathepsin B)
- LTBP1 (latent transforming growth factor beta binding protein 1)
- CDC50B (cell division cycle 50 P4-ATPase accessory subunit B)
- EGFL6 (EGF like domain multiple 6)
- SELENOP (selenoprotein P)
- MEIS1 (Meis homeobox 1)

Down-regulated or lower (17):
DDIT4, DKK1, DUSP6, FZD7, IER3, IFI16, IFI44, LDLR, MYC, NUSAP1, PDHX, PHLDA1, PIP4K2B, PLAT, SFN, SPRY2, TIPARP
